Organism: Homo sapiens
Source: Harmonizome dataset Carcinogenome Chemical Perturbation Carcinogenicity Signatures
Set type: small molecule perturbation
Association: gene-small molecule perturbation associations by differential expression of gene following small molecule perturbation
Measurement: gene expression by L1000 assay

Increased expression (28):
- P4HTM (prolyl 4-hydroxylase, transmembrane)
- PPARG (peroxisome proliferator activated receptor gamma)
- GPATCH8 (G-patch domain containing 8)
- NUDT9 (nudix hydrolase 9)
- PEX11A (peroxisomal biogenesis factor 11 alpha)
- CIAO3 (cytosolic iron-sulfur assembly component 3)
- RPP38 (ribonuclease P/MRP subunit p38)
- MAP7 (microtubule associated protein 7)
- LCN2 (lipocalin 2)
- RAB11FIP1 (RAB11 family interacting protein 1)
- DIPK1A (divergent protein kinase domain 1A)
- LPAR2 (lysophosphatidic acid receptor 2)
- HLA-DRA (major histocompatibility complex, class II, DR alpha)
- ABCC5 (ATP binding cassette subfamily C member 5)
- KLHL9 (kelch like family member 9)
- PLSCR3 (phospholipid scramblase 3)
- FZD7 (frizzled class receptor 7)
- ALDOC (aldolase, fructose-bisphosphate C)
- KLHL21 (kelch like family member 21)
- CHEK2 (checkpoint kinase 2)
- CXCR4 (C-X-C motif chemokine receptor 4)
- GDPD5 (glycerophosphodiester phosphodiesterase domain containing 5)
- MTERF3 (mitochondrial transcription termination factor 3)
- KCNK1 (potassium two pore domain channel subfamily K member 1)
- CTSL (cathepsin L)
- RRS1 (regulator of ribosome synthesis 1)
- TEX10 (testis expressed 10)
- ABHD6 (abhydrolase domain containing 6, acylglycerol lipase)

Decreased expression (23):
ZNF586 HERPUD1 CASP7 CDC20 ADI1 CDC25B FBXL12 TSPAN4 GNAS IARS2 DNAJA3 PCNA CHMP4B PDGFC TOR1A ZMIZ1 DHRS7 TXNDC9 TLCD3A CCNH ZNF134 SLC35F2 SESN1

Gene set: CRCGN009_HEPG2_24H:C03
tetrakis(hydroxymethyl)phos-phonium chloride 10.05 um perturbation at 24 h in HEPG2 (Carcinogenome)
